Set: Pralsetinib_CHP-212
Species: Homo sapiens
Database: Harmonizome dataset Tahoe Therapeutics Tahoe 100M Perturbation Atlas
Description: Pralsetinib perturbation in CHP-212 cell line (Tahoe Therapeutics)
Set type: drug perturbation
Association: gene-drug perturbation associations by differential expression of gene following drug perturbation
Measurement: gene expression by RNA-seq

Increased expression (100):
HSP90AB1, VCL, HSP90AA1, ZSWIM6, FMN1, DST, TLE4, HNRNPA2B1, MYH9, PTPRD, SLIT2, GBE1, NPAS2, TIMP3, PCBP2, DDX1, ASPH, PRRC2C, NPM1, PCDH9, EEF1A1, REV3L, SPTBN1, MYCN, DNAJC5,
MEIS2, EEF2, PTMA, TIPARP, MYO1E, ENAH, TOP2A, EIF3A, PRKCA, HSPD1, HSPA8, INTS6, MACF1, FERMT2, FAM13A, NFE2L2, LOC102724023, PABPC1, HIVEP2, CLTC, ITGA1, HNRNPA1, SET, CSDE1, CENPF,
HOMER1, HNRNPC, TPM1, MEF2A, CTNND1, PDLIM5, RAD51B, DYNC1H1, MRTFA, SMYD3, TNFRSF19, PLOD2, ARHGAP9, HSP90B1, TMTC2, ROBO1, EIF2AK2, TCF12, ZNF638, ATXN1, NRIP1, FAM107B, MBNL1, STAT1, UNC5C,
ADGRB3, PPFIBP1, IMMP2L, APP, PEAK1, LPP, RPL7, SEPTIN9, B2M, SIK3, TEAD1, FRMD5, RABGAP1L, LPIN1, GPATCH2L, RUNX1, FXR1, PTPRK, ASCC3, HUWE1, ROBO2, CCDC88A, MCL1, KDM4C, AKAP12

Decreased expression (100):
IGF2 GAPDH COL1A1 NRG1 HIF1A LGR5 TPT1 GULP1 FRMD4A TMSB10 FTL H3-3B CD55 NDRG1 RPS24 RPL38 HAND2 IGFBP4 ANTXR1 PLAT ZBTB20 TRIO AKT3 RPL28 DDX5
BAZ2A TNRC6B ACBD3 GCC2 RPL9 CCND1 TPST1 SREBF2 RPS19 KPNB1 KLHL5 CDC27 NPEPPS PSD3 FTH1 FNDC3B RPLP1 ACTG1 NALF1 RPS29 FKBP10 USP36 WDR45B RPL35A RAB5A
WSB1 NME2 RPL34 HSPA5 LMNA THSD4 HIP1 RPS21 SCD PACS1 ZFAND6 MAP4 CLINT1 ZFC3H1 COL18A1 H1-0 NPLOC4 PRRC2B ARF1 CNOT2 SREK1 RPL7A ZFAND3 GNB4 ATP5F1B
RAB2A PIBF1 SLC25A36 NEK7 BRWD1 GAS7 RHEB ATXN3 C1orf21 TIMP2 IGF1R HERC4 PARD3 CEMIP HDLBP FN1 CACNA2D1 GDF15 TMEM263 KLHL24 IFI16 FOXK1 FCHSD2 ANTXR2 CLPX
